# CPC006 PC3 24H-necrostatin-1-160.0

Organism: Homo sapiens
Source: Enrichr library LINCS L1000 Chem Pert
Set type: genes differentially expressed after treatment with a drug or compound
Resource: https://clue.io/

Up-regulated or higher (33):
- AAK1 (AP2 associated kinase 1)
- AASS (aminoadipate-semialdehyde synthase)
- ADH5 (alcohol dehydrogenase 5 (class III), chi polypeptide)
- ALOX5AP (arachidonate 5-lipoxygenase activating protein)
- AMDHD2 (amidohydrolase domain containing 2)
- APOA1 (apolipoprotein A1)
- ARHGAP35 (Rho GTPase activating protein 35)
- ARHGEF3 (Rho guanine nucleotide exchange factor 3)
- ASMT (acetylserotonin O-methyltransferase)
- ASRGL1 (asparaginase and isoaspartyl peptidase 1)
- ATF1 (activating transcription factor 1)
- ATP6V0A2 (ATPase H+ transporting V0 subunit a2)
- BBIP1 (BBSome interacting protein 1)
- CDH3 (cadherin 3)
- DNTTIP2 (deoxynucleotidyltransferase terminal interacting protein 2)
- DUSP22 (dual specificity phosphatase 22)
- GHR (growth hormone receptor)
- HLF (HLF transcription factor, PAR bZIP family member)
- HNRNPH2 (heterogeneous nuclear ribonucleoprotein H2)
- IFI44L (interferon induced protein 44 like)
- IFT122 (intraflagellar transport 122)
- IGFBP1 (insulin like growth factor binding protein 1)
- ITGA2 (integrin subunit alpha 2)
- MPC2 (mitochondrial pyruvate carrier 2)
- NFIB (nuclear factor I B)
- POLD4 (DNA polymerase delta 4, accessory subunit)
- PROS1 (protein S)
- PTK2B (protein tyrosine kinase 2 beta)
- QKI (QKI, KH domain containing RNA binding)
- RAD50 (RAD50 double strand break repair protein)
- SNCA (synuclein alpha)
- STX1A (syntaxin 1A)
- TAF1A (TATA-box binding protein associated factor, RNA polymerase I subunit A)

Down-regulated or lower (6):
- BPESC1 (blepharophimosis, epicanthus inversus and ptosis candidate 1)
- LOC644450
- PAFAH1B3 (platelet activating factor acetylhydrolase 1b catalytic subunit 3)
- ZNF783 (zinc finger protein 783)
- ZNHIT2 (zinc finger HIT-type containing 2)
- ZNHIT6 (zinc finger HIT-type containing 6)
